Set: Eye Mrna-Seq Normalisation Microglial GSE138247 2
Species: Mus musculus
Database: Enrichr library RNAseq Automatic GEO Signatures Mouse
Study: GSE138247
Set type: genes differentially expressed between conditions of a GEO RNA-seq study

Up-regulated or higher (250):
AI429214, Trem2, Rgs4, Gpr18, Tcea2, Ftsj1, Gm14387, Slc17a1, Dhrsx, Ccdc85b, Tpgs1, Dnajc30, Ndufv1, Wrnip1, Gphr, Jmjd7, Osm, Itgax, Prrg1, Cdk5rap1, Tor1a, Oasl1, Aldh18a1, Odf2l, Cdo1,
Snx32, Slc39a4, Lzic, Rbbp8, Qtrt1, Arf2, Phf1, Ndufaf6, Edn1, Cabp5, Gtf2f2, Zkscan1, Scg3, Ppargc1a, Fbxo22, Ccdc9, Reps2, Lrp2bp, Pex1, Mcm4, Zpbp, Hs1bp3, 2700049A03Rik, Mvk, Lrit2,
Drc4, Gnat2, Pold2, H2-Q6, Igf2bp2, Aprt, H2-K1, Dbndd2, Pcyt2, Idh2, Adgrb1, Psd3, Crip2, Chst12, 2310061I04Rik, Cyp51, Rpp14, Slc25a35, Spata13, Emc10, Gstt2, Gm13835, Map2k6, Rtl8b, Rbbp9,
Cuedc1, Il27, Mapk1ip1, Rad54l, Txnrd2, Zfta, Nagk, Vsx2, Zfp869, Triqk, Acd, Taf9b, Shq1, Fabp5, Rhbdd3, Reps1, H2-Q7, Lox, Iqce, Fancb, Zfp51, Cnmd, Rpgr, Dnaaf2, Ccdc51,
Dock9, Fam114a1, Stxbp2, Spg21, Arel1, Eef1g, Hyal3, Cd244a, Phgdh, Dffb, Vti1a, Zfp521, Acad8, Rtbdn, Frs3, Arhgef12, Fgl2, B330016D10Rik, Chp1, Atg101, Itm2b, Tceal5, Tmem175, Hsd17b7, Zfp791,
Zik1, Tsnax, Kank3, Zkscan17, Cytip, Sgta, Selenoo, Ttc8, Klhdc3, Pgap2, Fam20c, Hyal2, Wdr54, Pnpt1, Hras, Ero1a, Cd44, Mtg1, Gpnmb, Rbm43, Sephs2, Mgst1, Acaa2, Cxcl13, Ly6i,
Pdxk, Slc66a1, Rps6kb2, Pithd1, Cstpp1, Msh2, Mcur1, Mdk, Exoc1, Tmem167b, Hnrnpk, Sptlc1, Cfap119, Ebi3, Glb1, Utp18, Sbsn, Rnf8, Pcdh11x, Ly6g6e, Mon1a, Pmpca, Pxk, Neurl2, Ccdc71l,
Trp53bp1, Trim21, Gtf3a, Cptp, Rnf141, Alas1, Rgs5, Ccdc89, Rgl1, Itpripl2, Asb8, H2bc27, Nit1, Rpp40, Cog7, Uros, Pomgnt1, Rabif, Ptger4, E130114P18Rik, Slc75a1, Plin2, Lemd2, Ctdsp2, Elmod3,
Tnip1, Iffo2, Enkd1, Dnpep, Cdyl2, Lpar6, Akr7a5, Tlr12, Ecd, Prps1l3, Ube2d3, Ephx1, Gpr35, Serpinb6a, Sdr42e1, Aste1, Nudt6, Cyth3, G6pc3, Rsph3b, Lrrtm3, Cyb5d1, Uxt, C1galt1, Smpdl3a,
Hemk1, Gcdh, Toe1, Nap1l2, Map3k3, Ercc1, Serping1, Spr, Amotl1, Snrnp200, Zbtb24, Nudt14, Cep44, Gba1, Zfr, Ing4, Btrc, Bcl3, H2-D1, Lag3, Rfc5, Trim30c, B4galt2, Mymk, Tmem177

Down-regulated or lower (250):
2700099C18Rik 6820431F20Rik Abca7 Abcf1 Adcy2 Aggf1 Ajuba Akap9 Ankdd1b Ankrd26 Anp32b Arhgap12 Arhgef4 Arhgef6 Arl5b Atm Atp2b2 Atrnl1 AU022252 Avl9 Banf1 Bicral Bkgd Brd1 C1rl
Cadm2 Calhm2 Cask Ccdc141 Cdc20 Celf4 Cenpf Cfap206 Cisd2 Coil Cops2 Crim1 Ctbp2 Cul3 Ddb2 Ddit4 Dgcr8 Dhx36 Dip2c Dnajc5 Dzank1 E2f3 Eid2b Elavl4 Enc1
Ets1 Exoc5 Fam13a Fer Fgfbp3 Filip1l Fiz1 Frmd4a Fus Fxn Galnt3 Gbp7 Gcc2 Gk5 Gm10157 Gm14296 Gm15446 Gm16503 Gm2237 Gm2897 Gm3252 Gm38356 Gnpnat1 Gtpbp1 Gxylt1
Gzf1 Heatr5a Hectd1 Hjurp Htr1b Hycc1 Iah1 Ier2 Il1rl2 Inpp5e Rif1 Ints4 Invs Irf2bp2 Isg20 Itpr2 Jaml Jpt2 Katnbl1 Kbtbd8 Kcnj12 Kdm6a Krt1 Lcorl Lgalsl
Lifr Ltc4s Lyst Mapk8ip3 Mbip Mblac1 Mbnl1 Mctp1 Med21 Mertk Metap1 Mettl18 Mki67 Mpdz Mphosph10 Ms4a6b Ms4a7 Mtcl3 Mycbp2 Nckipsd Ncoa3 Ncoa6 Neil1 Nek3 Nes
Nipsnap2 Nqo2 Nr3c1 Nsd2 Nsun3 Nsun6 Nup43 Nyap2 Nynrin Pafah1b1 Paip2b Parvb Pbx3 Pcdh17 Pcnt Peak1 Phkb Pla2g2d Polr3d Pomc Postn Ppm1f Prc1 Prkab2 Prkar1b
Prpf40a Psmd12 Ptprz1 Pum1 Qtgal Rad23b Rai2 Ralyl Rbm8a2 Rdh14 Rhoq Rnf216 Rnft1 Rock2 Rp1l1 Rpain Rps6ka2 Rragd Rttn S1pr1 Sanbr Scaf11 Scfd1 Senp7 Sesn3
Sh3tc1 Sidt2 Sik2 Sike1 Sipa1l2 Ska3 Slc16a10 Slc30a4 Slc35e3 Spart Spc25 St3gal2 St3gal6 Stim1 Strn3 Taf3 Taf5 Tafa2 Tanc2 Tango2 Tbc1d24 Polk Thumpd1 Tia1 Tiparp
Tlr7 Tm6sf1 Tmem164 Tmem273 Tmem87b Tmod1 Tmtc3 Tmx3 Tpcn2 Trappc2 Trappc8 Trib1 Trim44 Trim65 Triml1 Trip12 Trmt10c Trmt13 Tspan12 Tuft1 Ube2e1 Ube2q2 Ubr1 Uggt2 Vps4b
Vsig10 Wasf2 Wnk1 Wtip Wwc2 Xrcc1 Ythdf3 Zcchc2 Zdhhc20 Zfp105 Zfp148 Zfp282 Zfp638 Zfp729a Zfp747 Zfp781a Zfp808 Zfp839 Zfp868 Zfp934 Zfp994 Zkscan3 Zmym5 Znhit6 Zranb3
